Cefprozil
Homo sapiens, Enrichr library LINCS L1000 Chem Pert Consensus Sigs

Set type: genes differentially expressed after treatment with a drug or compound
Resource: https://maayanlab.cloud/sigcom-lincs/#/Download

Up-regulated or higher (241):
FAM216A, CCNC, CHIC2, ORC4, IGF2BP3, COMMD10, SDHAF3, OAT, RSL24D1, CKLF, SLIRP, ACP1, PPP2R3C, PRDX3, REG1A, MUC2, FAR2, DCK, MGST3, GATC, DNAJC15, TCEAL9, RNF128, PSMA3, IDH2,
IL1B, LYRM2, RBP1, ADAMDEC1, HOPX, CHPT1, CARHSP1, BLNK, YIPF5, DCXR, MPC2, EAF2, DYRK4, RGS1, RARRES1, OPHN1, CFAP20, NUP37, RAD51AP1, CCNG2, FDX1, TRAM1, TMEM14B, RAB20, GULP1,
RPP14, SDC2, EIF1B, TMEM126B, RPL36, MRPL40, ETNK1, CHI3L1, UQCRC2, RXYLT1, HPRT1, UQCR11, SGPP1, METTL5, NDUFB7, PDE4B, KLF9, IQGAP2, NDUFA9, ZBTB35, POLR2J, MRPL57, SNRNP25, GPN3, MTF2,
SLC35E3, GINS1, PDP1, CXADR, HEBP1, PDLIM3, COMMD8, ZNF277, CNIH1, ITPR1, DEF8, DNTT, IL18, C1QBP, ABCB1, RFC2, EEF1E1, POLR2L, ELOB, RCN2, UCHL1, MYO5C, NUTF2, COPS7A, TIMM13,
ARL1, TOMM22, ITGB3BP, CTSS, GABARAPL2, NUP85, HOXC6, PLN, APRT, MOAP1, LDHB, NDUFS4, RMND1, ABHD18, CRBN, RNF130, RBM3, NDUFB5, CENPX, HMMR, NPIPB3, MRPL13, NUBPL, CD58, PRDX2,
MOB4, FAM162A, SMURF2, TSPAN31, ARHGDIB, OSER1, UQCR10, ALDH1A1, TPRKB, OXA1L, SNRPD2, MYCBP, PUDP, ZNF652, NDUFA7, MT1M, LAMTOR3, ITGB1BP1, SPP1, APOC1, DUSP1, ITGAE, DMAC2L, MRPS11, SMIM8,
DLD, OAS1, AKR7A2, C1QTNF3, FKBP14, GATA6, LEPROT, NDUFB6, KIF14, UBE2B, SF3B5, WASHC3, MRPS28, FHL1, GDE1, PSMA6, GGH, SELENOT, HTR2B, ZNF430, PXMP2, EDN3, RNFT1, POLR2K, TIMM8B,
DNAJB9, RAMP1, PCLAF, CTTN, SLC31A2, MAGT1, TESC, TSPAN6, PDSS1, MRPL46, CDKN3, GTPBP8, ATP5MC3, PNRC1, FIS1, F2RL1, TIGAR, KRAS, RPA3, RPL26L1, ATG12, MRPS35, NDUFB4, GMNN, ABCG2,
MRPL42, TMEM230, TRMT2B, POLE2, SDHD, MRPL35, MRPL34, ZNF124, CGRRF1, CKS2, PPIC, SPINK1, CHMP5, RHOB, ATP5MG, ZNF91, ALDH2, PON2, GCG, ATP6V1G1, HSD17B11, AKIRIN1, ATP5PD, MRPS33, FABP5,
COX7B, ATP5F1C, NDUFB3, NDUFAB1, POLR2I, COPE, ISG15, ARMC1, SEMA6A, KCNJ8, EIF5, NDUFA3, MRPS7, COX5B, RAB31, ATP6V1D

Down-regulated or lower (247):
MLPH, STATH, AKR1C1, NCOR2, RBM6, PLOD3, CHST3, KRT17, G6PD, GRB14, HLA-B, CEMIP2, STK10, TRIM22, PIP, ANP32E, HSP90AB1, SRPX, EPB41L2, DPYSL2, MAP4K4, AKR1C2, CTSL, SERPINE1, SPTAN1,
PIEZO2, KRT7, ARHGAP1, VWF, HNRNPU, HK1, KLK11, ARAF, TRIB1, TMEM97, FXYD5, S100A9, COL1A2, SF3B2, FAT1, RPIA, MAP3K4, SEC16A, SH3BP4, WWC3, TXLNA, CDK2, NOTCH2, ARL4C, LCN2,
TFAP2A, AQP3, AHNAK, PRAME, RHOBTB3, AGTR1, RBM10, ADARB1, EFHD1, CFB, SEMA4C, NAV2, DOCK9, KRT13, RCAN2, IQGAP1, IQCE, MET, COL6A1, ASCC3, LPCAT1, PPP4R1, GALNT10, EPHA2, S100A8,
GZMB, TGOLN2, HDGF, ITPR3, VOPP1, OLFML3, PLXNB2, EIF4G1, COL5A1, PXN, EHD2, ADCY1, HNRNPM, SDC4, EIF3B, PRKACA, POGK, ESYT1, TATDN2, MYO10, PTHLH, CBS, SLPI, FOLR1, CELSR2,
CLIC3, TENT4A, WNT5B, CBX1, ACSL1, DUSP6, LUM, UBA1, ABCF1, SLC7A5, GAS6, PLXNA1, PEA15, TSKU, S100A7, HMOX1, TPP1, IGFBP6, EXT1, NNMT, SLC75A1, SELENBP1, NUP50, WFDC2, RIPOR2,
HBB, PCOLCE, SERPINH1, AMOTL2, MPRIP, EGR3, BHLHE40, FEZ1, KEAP1, PARVB, TUG1, ZNF638, NOTCH3, AP2A2, CLEC3B, HUWE1, CDC25B, SRF, C9, CDH1, SIX2, STAP1, TAPBP, CELSR1, PTPRF,
SEC14L1, UFM1, ACADVL, FBXO7, RANBP2, SMARCA2, AREL1, AQP1, KRT81, SRD5A1, SEMA3C, KDM5D, LTBP3, CD93, DSP, LAMP3, CAMSAP2, TPBG, AVL9, KRT14, BGN, LTBP2, FAM20B, TRIP6, COL6A3,
FLNA, KRT15, XBP1, COL6A2, UCP2, HNRNPH3, IGF1R, AZGP1, NMT1, YLPM1, IGFBP1, CYP1B1, AMIGO2, TTC3, NBPF10, S100A2, SLC7A1, COL1A1, ITGB5, RRBP1, LAPTM4B, GBP2, SLC20A1, IGFBP4, LAMP1,
FLOT1, CCL5, POU2AF1, CAPN2, KRT5, ZYX, NEDD9, TGM2, ANXA1, LBH, PTGIS, HNRNPA2B1, TACSTD2, SH3BP5, AFF1, APLP2, FUS, TNC, JCHAIN, SFN, NACC2, FOSB, COL3A1, INPPL1, TRIM29,
TMEM109, LEPR, CRYBG1, OBSL1, NES, EHD1, AEBP1, IGF2R, SSRP1, EIF1AY, ATP1A1, JAK1, FBLN1, COL4A1, LASP1, SCGB1A1, MUC1, STEAP3, RCN1, BAG6, SERPINE2, TGFB1
